# ERBB3_drugactivation_70_GSE21463

Organism: Homo sapiens
Source: Enrichr library Kinase Perturbations from GEO
Set type: genes differentially expressed after knockdown, knockout, mutation or overexpression of the named gene
Resource: http://www.ncbi.nlm.nih.gov/geo/

Up-regulated or higher (300):
ABTB2 ACAP3 ACTB ACTG1 ACVR1 ADAM23 ADAMTS1 ADAMTS5 ADSS1 AHCYL1 ALDH1L2 ANO1 ANXA6 APBB2 APOD APOLD1 ARF4 ARFGAP1 ARHGEF2 ATF3 ATP1B2 ATXN10 AZIN1 BAG5 BCL2L1
BCL9L BCOR BTBD3 C1orf21 CA6 CADM4 CAMKK2 CAP1 CARS1 CATSPER1 CBFB CCDC47 CCND2 CD200 CD81 CDC42BPA CDC42EP1 CDCA7 CDK6 CDKN1A CLASP1 CLCN5 CMTM7 COL1A1 COL28A1
COL4A2 COLGALT1 COPA CORO2A CP CPE CPQ CRELD1 CRLF1 CSNK1G2 CST3 CUL1 CYP20A1 DAG1 DCAF5 DDX39B DGKD DGKH DHRS1 DIP2B DMPK DOCK10 DOK1 EFHD2 EHD3
EHD4 EIF4G1 ENDOD1 ENO1 ERO1A ETHE1 ETV5 EXTL3 FAM3C FANCM FGGY FKBP14 FNDC3B FSTL1 FYB1 FYTTD1 FZR1 GALNT2 GALNT3 GAPDH GDAP2 GDPD5 GFPT1 GIT1 GLCCI1
GPCPD1 GPD1 GPI GPM6B GRK5 GSN GTPBP3 HDAC9 HEATR6 HERC3 HES6 HIF1A HIP1 HNRNPA2B1 HNRNPF HNRNPU HPCAL1 HSD17B12 HSPG2 IL17RD INPP5A ITGA2 ITGAV ITGB3 ITPR2
ITPR3 JAGN1 JMJD1C KCNK5 KDELR3 KHSRP KIF26B KIRREL1 LARP1 LDHA LDLRAD4 LGR6 LIMCH1 LIPA LITAF LMAN1 LOXL4 LPCAT2 LPP LRP1 LRRC58 LRRC59 LRRC8C LZIC MAP2K1
MAP3K20 MAP4 MAPRE1 MATN2 MBNL2 MCAM MCC MCFD2 MCM2 MCM4 MDFI ME3 MEF2C MEGF10 MEGF9 METRN MFGE8 MGAT2 MOXD1 MR1 MSI2 MTF2 MTMR4 MTPN MYO9B
NAV3 NCK2 NDFIP1 NDUFA7 NEB NEDD1 NFE2L1 NFKBIE NFYB NGFR NKD2 NUDT4 NUP155 OR52A5 P4HA1 PACSIN2 PAM PBRM1 PCDHB15 PCGF5 PCNX1 PCYOX1 PDSS1 PDZD8 PFDN2
PFKL PGK1 PHIP PHKA2 PHLDA3 PHLDB1 PHLDB3 PKM PLCB4 PNO1 PPFIBP1 PPP2R2A PPP2R2B PREX1 PSD3 PTK2B PTPRM RAB11B RAB3IL1 RAD51B RANBP6 RBFOX2 RGMB RHOB RNF128
RNF144A RNGTT RPAP3 SAAL1 SBNO2 SCARB2 SEC22B SEC23B SEC61A1 SERP1 SERPINE2 SERPINH1 SERPINI1 SFSWAP SGCE SGMS1 SH3BP4 SHC4 SLC25A12 SLC30A5 SLC43A2 SLC6A6 SLC7A1 SMG5 SMO
SNTB1 SNX4 SPATA13 SPATS2 SPCS2 SPPL2A SPPL2B SPRY4 ST7 STEAP3 SULF2 SYNE1 TADA2A TARBP1 TECRL TF TGFB2 TIMM50 TM4SF1 TM9SF3 TMEM176A TMEM39A TMEM41B TMTC3 TMTC4
TNFRSF1A TNFRSF1B TNIK TOM1L2 TPM3 TRIB2 TSPAN14 TSPAN15 TSPAN2 TSPAN3 TTC28 UBA1 UBASH3B UNC5B VASP VCL VKORC1L1 VSNL1 XYLT1 YARS1 YWHAG YWHAZ ZFPM1 ZNF22 ZNF608

Down-regulated or lower (300):
ABCG1, ABHD12B, ABHD14B, ACAD10, ADCY2, ADHFE1, AFF3, AHNAK, AHNAK2, ALCAM, ALG6, AMDHD2, ANKRD28, AP4M1, APLP2, APOE, APP, APPL2, ARAF, ARHGAP29, ARL6IP1, ARRDC3, ART3, ASNSD1, ATE1,
ATF2, ATP10B, ATP11A, ATP1A1, ATP6V0C, ATP6V1B2, ATP6V1G1, AUTS2, BBS2, BCL11A, BCL2L11, BMPR2, BNC2, BPNT1, BTF3, C12orf43, C2, CALML3, CAMK2D, CAMP, CCNDBP1, CCSER2, CD47, CDC37L1, CDK2,
CDKL1, CDS2, CELF2, CERK, CHSY3, CITED2, COX14, CPEB1, CPEB2, CRPPA, CTNNAL1, CTSF, CYP2U1, CYTH3, DCAF8, DCT, DECR1, DENND4A, DKK3, DNASE1L1, DPY19L1, DPYSL5, DUSP19, DZIP1, EDNRB,
EIF4B, ELOVL7, EOGT, EPAS1, EPG5, EPS8, EVA1C, EVC, EYA1, EZH1, FAM120B, FAM234A, FBXO36, FDX2, FMN1, FNBP1, FRAS1, FRYL, FSCN1, FZD7, GABARAP, GARRE1, GCAT, GDPD2, GJA4,
GJB2, GLUL, GNE, GNG7, GPATCH8, GPHB5, GPM6A, GPNMB, GPR19, GRIK2, GRIK3, HCAR1, HDDC3, HFE, HGFAC, HIVEP3, HPS3, HSPA2, HUWE1, ID2, IL17D, INPP4B, IQCC, IQCE, KANSL3,
KAT6A, KCNMB4, KDSR, KIAA0040, KIT, KLHL15, LAMP1, LAMP2, LCORL, LMBRD1, LRCH1, LRRTM2, MAN2A1, MARF1, MBD2, MET, MFN1, MICB, MINDY2, MINDY3, MLPH, MME, MMUT, MNT, MON2,
MPV17, MTF1, MYADM, MYO5A, NBAS, NCKAP1, NDRG1, NEIL2, NEK1, NFX1, NFXL1, NKTR, NR2F2, NR3C1, NRCAM, NRP2, NSMCE2, NUDT12, OGT, OPTN, OR2T8, OXA1L, PABPC1, PAX3, PDE10A,
PDE5A, PDLIM5, PDXDC1, PHLPP1, PI4KA, PIK3CB, PJA2, PKP4, PLAGL1, PLAT, PLEK, PLEKHA7, PLEKHJ1, PLXNC1, PMEL, PNPLA1, PNPLA7, POMC, PPP1R26, PPT1, PRKCQ, PTCH1, PTGDS, QPCT, QRFP,
RAB32, RAB38, RAB5B, RABGAP1, RANBP9, RAP2B, RAPSN, RASGRP3, RBM20, RENBP, RESF1, RETREG3, RHOBTB3, RIMOC1, RNF149, RNF38, RPGR, RSBN1, RTN3, S100A1, SAMD8, SCPEP1, SDK1, SEMA6D, SFI1,
SFRP1, SGTA, SLC15A4, SLC23A2, SLC24A4, SLC24A5, SLC26A7, SLC35F4, SLC37A2, SLC38A5, SLC38A7, SLC3A2, SLC7A8, SMAD5, SMARCC2, SMCR8, SMPDL3A, SNW1, SNX15, SOCS2, SPECC1L, SPG21, SPTLC2, SSPN, ST3GAL1,
ST3GAL4, STAU2, STPG1, STXBP5, SUCNR1, SUGCT, SUMF1, SURF1, SYTL2, TBC1D22A, TCP11L2, TENM4, TFAP2B, TGFBR3, THSD7A, TMEM35B, TNFRSF19, TOMM40, TPBG, TPD52L2, TPP1, TRIP12, TRMT1, TTLL5, TXNIP,
TYR, TYRP1, UGCG, ULK4, UNC5C, USP25, USP32, VIM, VPS11, VPS37C, VSIG10, WWC2, ZBTB20, ZBTB24, ZC3H10, ZCCHC2, ZMYND11, ZNF326, ZNF398, ZNF467, ZNF483, ZNF524, ZUP1, ZXDC, ZZEF1

Study: GSE21463
